Organism: Homo sapiens
Source: BioGRID ORCS
Library: Human CRISPR Activation Pooled Library (Calabrese) (CRISPRa, activation, dCas9-VP64 & p65-HSF1 (CRISPR SAM))
Format: Pool, positive selection
Genes scored: 18883
Analysis: MaGeCK
Hit criterion: Score.2 (FDR) < 0.05
Study: Alborzinia H (2023), PMID 37435859

Hits (949):
LRP8, AIFM2, ITGB3, GCH1, SELENBP1, SLC7A11, ITGB5, ARHGAP45, ARHGAP20, DOCK5, SLC5A5, MUCL3, INHBA, SDC4, GPX4, ADAM21, PPP1R13B, SDC1, ENG, AGPAT2, DAB2, NQO1, OGN, POLK, TRAPPC1,
USP6, CRYBG3, OTUD7A, TGFBR2, CELF3, KCNA3, ICOS, DCST2, RAPH1, ASB3, MEGF10, FOXI2, HIF1AN, SYNGR4, XPNPEP3, BNIP3L, EPHB6, GINS3, GRIA3, TBC1D3E, UBE2S, SLC26A4, SIM2, RIN2, IGFBP4,
TRAPPC5, ACVR2A, ZNF691, CTNS, MCL1, LRP4, POPDC2, PSD2, ANP32E, CAPN9, DBR1, MBOAT2, NAA50, PLA2G2F, RMC1, ARHGEF26, RIT1, PAQR5, SIGLEC10-AS1, CHD2, FOSL1, IRX3, THOP1, PPARG, BMP6,
ZHX3, SLC25A35, MBNL1, LAMB3, GIGYF2, NEK11, POLR2E, CXCL10, RGPD6, INPP4B, ATP6V1F, OR51I2, YIPF6, CCDC177, RPP38-DT, RNF19A, ERAP2, MUC1, RXFP2, PROM1, STAG1, PPP6R3, RAX, KMT2E, MCCD1,
TGM1, KATNAL1, UBE2J1, ME1, TINAGL1, BCL2L2-PABPN1, PIK3CD, ORMDL3, PANX3, EFHD1, MAPK8, AGPAT1, INSL5, AXIN2, TOB2, JARID2, ASGR2, FAM228A, ARRDC2, NKRF, XKR7, TSC1, RBM25, MTX3, ZNF552,
LINGO2, CBFA2T2, KCNE5, ATMIN, MAP3K4, NFE2, FOSB, GFAP, ANKRD33B, TEX38, METTL22, VIPAS39, NR1D1, CHP1, USP26, C1orf122, ST8SIA1, SPATA4, FAM157B, ZNF740, SURF2, CREBRF, SOX13, ARL3, JRKL,
IRS4, MID2, TBPL1, UBQLN2, CCDC85A, CABP7, SCRT2, ECHDC2, NPTXR, MS4A5, STAC3, NLRP1, SLC7A10, CPS1, CHID1, NWD1, UBE2E2, PROX1, RHOBTB3, C1QTNF8, RUFY3, LTN1, ZNF502, TEAD2, ZBTB2,
ARHGAP31, SMAD9, ITGA9, PIGS, ALAD, PFN3, NRIP3, GNB1, KRTAP6-2, BABAM1, SLC17A8, ZNF426, VSX2, MARCHF5, COL22A1, KIF1A, CLEC2B, PDZK1IP1, RGP1, NLRP12, GLUD2, RSBN1, CAPN11, CIC, LRAT,
PSMB10, USP31, CTHRC1, PURA, MED19, OLIG1, ATXN1, FAM81A, SMIM29, PCDH19, CHST13, YARS1, LYG1, MACO1, FAR2, TCEA2, CXCL3, TASOR2, PEX11B, PRPH, RRAGA, ACSF3, NHLRC3, DOCK4, ARL4C,
PRDM2, SYVN1, CXCR5, PTPRCAP, RUMY1, SMC5, MBOAT7, HPS6, EGR4, CNR1, KRT31, CRLF1, BUB1B, APEX2, ARF5, C1orf141, CALHM4, SLC39A10, NXPE4, RERG, RAB3IP, MTSS2, NCAM2, MAP3K11, KLHDC8A,
SGO1, AJUBA, ENTPD7, TGIF2, HK3, RASSF2, TAFAZZIN, PDIK1L, RMDN3, APOBEC3H, IFNAR2, PSORS1C2, RAD23A, AK2, SLC7A9, NR2C2, TFAP2D, CAMKMT, PCDHGB6, MIDEAS, SCN7A, PRTG, MRPL49, GMIP, GMEB1,
PRPF38A, YEATS4, EXO1, S1PR4, HTR1B, CMC1, PDIA5, TRAIP, CBR4, FAP, RGPD8, RTN3, HEMK2, VMA22, CD55, C8orf74, ALPI, IGH, RUFY4, NUFIP1, RIGI, HECA, SERP2, AGGF1, PDZD11,
ABCF3, FOXN3, MAP2K2, RNF135, HSP90AB1, ZBTB41, MORF4L2, SHISAL2A, PKP2, PTN, EIF1B, RNF146, ZNF224, UBXN10, RFFL, MAPK4, CCZ1, FAN1, GABRG3, KRTAP27-1, AP3M2, SOX15, UBA2, LDLRAP1, GPR174,
CCL16, HYCC2, CBLIF, PSMD1, PDCD10, TTC38, CCDC157, TLN2, ABTB1, ATP8B1, USP1, N4BP2L1, ARHGAP29, TMEM54, SNX10, ARK2C, EDN1, SMCO3, TWIST1, TSPYL1, MPZL3, BANK1, SPAG7, FOXF1, UGT1A1,
MAGEA6, C19orf47, ABCE1, SYT1, DNAJC15, SDHC, PPY, G3BP2, OAS1, RPP21, GM2A, ERI3, HGF, MYO7B, PTCHD1, ZNF254, TRAP1, MT4, RXFP4, OR2W5, CTCF, RPL7L1, CKAP4, FAM156A, STAR,
KLHL38, NLRP5, CDK10, ZNF493, H1-1, BARX2, SMIM22, ANKRD60, MAD2L2, SEMA7A, MSMP, SYTL3, PRKAG2, MMAB, SOX14, PDCL3, TAS2R13, SCAF8, UBASH3A, HS6ST3, NDUFB11, SRRM1, CHST12, S100A9, RTKN,
TSPY4, TPD52, CSNK2A3, LRRN1, C6orf62, WNT7A, CCDC12, SMCR8, RBCK1, ZNF771, LRRC20, LIPT2, PRSS37, PERM1, RAB25, RNF216, ZNRF2, UCN2, SOHLH2, GPR62, EXT1, TDRD9, SLC22A10, MACIR, PKD2,
OR6K6, CARMIL2, BZW1, EVI2A, ANO4, PDHX, MERTK, LUZP2, TMEM236, CLRN2, PCYT2, CDAN1, OPLAH, ZNF28, NAT10, KLHL3, SYT14, LRRC41, ZBTB7C, DPF2, USP38, DEFB133, TMEM89, ARMH2, NHSL2,
YTHDC1, AICDA, THAP11, CNR2, ACAP2, GON7, CCR6, ITPK1, MAP7D2, ZNF558, RFC5, IL17B, RB1CC1, CKM, PKDREJ, ZNF319, FGF18, MPG, TGIF1, EFTUD2, GPR135, CD79B, SMS, SERPINA7, RGS7BP,
FBXO11, OTULINL, OR51S1, CFAP52, PAX2, MYH6, CELA2B, SLC24A2, IFI27L2, CLIC4, RNF185, S100A8, AIFM1, HTR1E, CARF, ATP11B, ABHD6, IGSF1, F10, ENAM, PTPRE, PRR23B, CHDH, ZNF322, ZNF439,
PPM1M, IDH2, DUSP14, DNASE1, GPR52, RAB42, MAGEC2, ID1, MPC1L, DGAT1, PIAS4, TEX55, BAALC, UQCC2, PXMP4, NOG, REP15, TTPA, CLCA2, DIS3L2, SCGB1D4, MCRIP2, DUSP16, UFL1, GRIK3,
BCL9, DIAPH3, HIC2, HOXB2, GRID2IP, PATE3, R3HDM2, CLPX, NSRP1, ECE2, CCDC152, EME1, RBM11, C1QTNF9B, TEKTL1, SRGAP3, STK38L, HSF5, CHORDC1, ABHD1, ZNHIT3, DERA, ASCL2, MOV10, HDC,
TCERG1, ASPG, MYZAP, EVX1, LILRB3, ELMOD2, ELMO3, DSCC1, ADCY10, PACS2, PANX2, RAB5A, DNAAF6, CYP26A1, GALR3, LY6H, TGFBR3, CAPZA3, PIK3R2, PHLPP1, WASF3, ZNF585B, SOSTDC1, XRRA1, WFDC5,
GSTM5, PACRG, CREM, HS3ST3A1, GSTK1, MTNR1B, CHL1, NOD1, P2RX1, NOS1, CYTH4, ZFP36L2, NHLRC1, DPY19L3, PPP1R18, SVEP1, SLC6A4, ABLIM2, CACNA2D1, EIF2S3, CLDN20, EFCAB14, DCDC2C, PCDHGA12, GMNN,
SNN, RAP1A, MAZ, DRC11, CENPP, SLC4A1, CDH10, TAP1, CRNDE, LOC157860, TMEM81, RIC1, DEFB107A, SHOC2, MCRS1, TERT, GNE, SERTAD2, GPR12, METTL26, ANKDD1A, CCDC150, ZFP82, MATN1, PRDM13,
DCDC1, CFAP410, BCL2L13, RNF186, AQP3, OR5K1, CDC42EP2, SRRD, ERICH1, TMEM128, OR5H1, FSBP, FOXD4L5, POC5, HACL2, TMEFF1, FAU, DMRTA1, RAB5IF, CBX3, APPL2, PLEKHM1, ARHGAP10, GADD45GIP1, SPACA7,
APOBR, PLXNA2, STK36, IFIT2, HGC6.3, PPIL2, TEFM, MKI67, AP5B1, ILF3, ASB2, RXRB, TAFA5, LMOD3, JAGN1, NUP205, RRP15, SLAMF6, NKX2-8, FLJ45513, ZNF841, RFX7, GABRE, MOBP, SH3D19,
STX2, KCNJ11, ATP5F1D, LMLN, MRM1, CD300A, NUP210, DEXI, ZFP36, SNCB, TM7SF3, UBE2E1, ETS1, ATP2B1, CSAG1, NISCH, DDC, TNFRSF11B, MDM4, TNFRSF10A, SMAD2, TMA7, WFDC10A, SLC25A20, EXOC1,
SYNPO2, SLC25A32, TFR2, PARP16, FZD10, MIA3, BPNT2, DSN1, CERS1, REST, WDR47, CREB5, CHST14, EPHB2, TIMM17B, CCN2, ING3, TANGO2, MANBAL, TSEN34, TUB, FAM43A, AKAP8L, PLEK, PCDHGC4,
CNN2, CEP162, GABRD, MIGA2, PI4KB, SCAF4, NCOA5, PLAAT3, ATG5, IL4I1, TRIM49D2, CALU, IQCN, PLEKHB2, PHB1, ZCCHC2, DCAF5, IGSF9B, NYNRIN, SENP8, SQOR, PYDC2, COX6A1, STAB1, ZBTB37,
PET117, GKN2, RHBDF2, ABHD17C, TRIM60, RGSL1, ZDHHC2, TGFB1, ZNF10, SPATA31A5, HES5, GRAMD1C, TOX3, GNA12, CYP3A4, DOLK, HLA-DQB1, CNTNAP3, GCLM, AP2A1, PCID2, ARMC6, MMP2, SCN3B, GPKOW,
PSMA1, SLC5A6, CENPQ, SAMD5, CKAP2, SLC22A12, NDUFB8, OR11H4, UCHL1, UBR4, ATP2C2, ATP7B, ACTG2, RBM27, HRAS, DAAM2, MSL1, RIMBP2, KRTAP12-1, ABCC8, IFNE, KREMEN1, ZNF208, VIPR2, MTF2,
CCDC174, CARD18, HDX, CLDN14, CHRDL1, HEXIM1, NUCLEOLIN, FBXO28, NMT1, DNAH1, ZNF438, PARVA, EXT2, DDX28, LRIG3, CARD17P, OLFML3, PGAM4, ZBTB20, ATP11C, CCR1, CFAP95, ELK1, FARP2, CMTR2,
TP53I3, PLAAT2, TRAPPC14, MYL6B, HPD, ATRN, TGM2, SOS2, FOXR1, ZFTA, MYOC, CCER1, ANKRD24, RPL34, ABCA12, GSTZ1, FN3KRP, OR52B4, ACR, CCND2, SLC35F4, MIF4GD, SERTAD4, MAPKBP1, LINC02897,
DLL4, ALG10, CSRP1, ASXL1, IER2, PRSS48, DDX41, TMEM114, NASP, NGB, SAMD7, PLD2, NHSL1, GZMH, KRT85, SLC39A3, IFT70A, AIM2, PRR7, SBK1, PLIN1, HNRNPD, SMIM8, OR9A4, CD6,
ZNF329, PACS1, ZKSCAN5, SPATA18, USP17L10, SAYSD1, OXCT2, MAML3, LINC02911, RASGRP4, C20orf173, POTEC, FAM25A, RAB34, ASIP, RBM41, LGALS14, CFTR, PBX2, CORO1B, FAM174B, CHERP, TMEM245, PRR27, SPANXN4,
SPACDR, CCR5, TUSC2, IL18, OR2T1, GNGT2, FCGR3B, HINT1, KDF1, RFXAP, ANAPC16, NBPF3, AMD1, GFPT1, ANKRD62, DDR1, CHMP4A, ABHD14B, LARP7, SUFU, SCARB2, ADNP2, RPL5, HELZ2, CHIC2,
RPGR, UBR2, RPS10-NUDT3, VSIG8, EIF4G1, BTG1, NAALAD2, MASP2, SEZ6L2, ADCY9, PASK, PIGF, L2HGDH, RTN4RL1, LYRM2, OTUD1, RBM44, OCIAD2, FAM133A, OR8K5, CFAP418, MED13, HSPA4L, SLC26A1

Screen: Increased drug resistance in SK-N-DZ, 1S,3R-RSL3 300.0 nM
A genome-wide CRISPR-activation (CRISPRa) screen was performed to identify novel regulators of ferroptosis. This CRISPRa_RSL3 screen involved positive selection for viability after exposing the cells to the ferroptosis inducing agent RSL-3 which inhibits GPX4.
Cells: SK-N-DZ (Neuroblastoma Cell Line)
Setup: Drug Exposure, 14 Days, 1S,3R-RSL3 300.0 nM
Phenotype: response to chemicals
